BRD-K49207204
Homo sapiens, Harmonizome dataset LINCS L1000 CMAP Chemical Perturbation Consensus Signatures

Set type: small molecule perturbation
Association: gene-small molecule associations by differential expression of gene following small molecule perturbation
Measurement: gene expression by L1000 assay

Increased expression (215):
NAA50 RAP1A MYL12B ACTR2 ISCA1 G3BP1 GMNN RAD21 PPP1CB MYL12A ATMIN PPP4R1 GLS UBE2N LINC00667 SNRPG TMEM14B LRRC40 EIF1AX APOM ABCA1 CROT POLR1D AFP STEAP1
C1D TAF2 BTBD1 XPO7 SMC3 NDUFA5 DEK FABP4 VAPA MORF4L1 CBFB AGPAT5 MTMR9 POLR2K CD2AP PPM1B CKS2 SKP1 TM9SF2 IPO5 ALDH1L1 PANK3 PUM2 HS3ST3A1 OSBPL8
CALD1 ACTR3 DPYSL3 APOC2 RLIG1 SRSF3 DENR UBXN2B COL11A1 TRIB2 FKBP1A MAPK1IP1L AGFG2 UBE2B ENTPD5 SNX3 SPTSSA LYPLA1 UBE2NL FECH SNAI2 FAM114A2 NUP153 HADHB RNF19A
MPP1 SUMO4 TSC22D2 CMPK1 SEC23B SLC25A32 AHSG TFAM SOX15 SEC23A GOLPH3 RAP1B OTUD4 BMAL1 SNRNP27 FZD6 AZIN1 FAM3C RRM2 EGR1 MAT2B MRPS10 RPL37A GAPVD1 CNIH1
DSG2 PNPLA4 TMED7 ARF4 TMX1 MGAT2 PCMTD2 RALBP1 EVI5 SNAP23 SELENOF MTMR6 GALNT1 UCHL3 NSL1 HIPK1 ADIPOR1 MMD ETFA ARHGEF12 ARL6IP1 LBH SGMS1 CNTN1 RBM8A
LGALS3 ASPN PLAU PRAMEF12 BZW2 CAPZA2 ZZZ3 EBAG9 ATF1 CAPZA1 DCAF16 ABCE1 SPARC SLC25A17 KLF1 MEIS2 TSPYL1 TRIB1 UBE2D1 LIN7A STRAP COL4A1 FZD7 RFC3 TOR1AIP1
USP33 CAAP1 PPP6C RIOK3 SMC5 UBE2E1 ABI1 DPYD STXBP3 DNM1L XYLT1 ADARB1 ARL2BP CKAP2 TTR SORBS1 RAP2C SMNDC1 TPM1 VAMP7 VGLL1 CNOT7 SOCS5 FOXN3 KPNA3
AGL ERMP1 ALDH5A1 RPP40 HACD2 PLS3 ANGPT1 CMC2 CYRIB FBXW2 UBASH3A PPP1CC ASGR2 LRRC15 ACTL6A TSPO2 ZBTB24 GNPTAB SMURF2 ITGB1 TMEM184C NTAQ1 ETF1 ARB2A HMBOX1
LEMD3 NT5C2 CNN3 DERL1 DLEU1 NOX4 AKAP11 CCDC6 ITM2B IMPA1 C5orf22 FYB1 KAT2B KCNJ1 HOPX

Decreased expression (303):
GNRHR, SUGP1, DCAF1, PCDHGB6, ANKRD36BP2, SMG9, PIWIL1, SDF4, GBF1, MVP, SEC24C, TNPO3, HCFC1, RAD21L1, COPS6, ISYNA1, U2AF1, HMGCL, RBM10, PCK2, THTPA, WDR13, USP11, MAGEB3, XRCC1,
PRPF6, GAGE1, DYNC1H1, VENTXP1, DHX38, ABCA3, RTEL1, SH2D2A, MROH9, FAM50A, STYK1, BLTP2, PEX2, CYP2B6, PSMC5, AMH, SNRPA, BPESC1, IMPG1, SPO11, DHX30, USH1C, TRPC4AP, MSX1, HEY2,
TFF1, TFF3, BMS1, PHF24, NDUFA10, TPH1, ZNF446, ZBTB33, ZNF157, PSMD1, CTC1, STMN3, EEF1D, DDX56, DNAJC1, SAP30BP, NOP53, PI4KA, NUCB2, MCF2L2, ADCYAP1R1, GP6, MMS19, PCDHA2, PPEF2,
TCF25, ROS1, TP53I11, TSC2, BIN1, TPX2, FASTK, GALNT12, LAX1, MAP4, GPKOW, CD226, ACTMAP, TUBBP5, SIGLEC6, SNRNP70, PSAP, SLC52A1, GBA1LP, LIG1, MORC1, COG4, GAREM1, RALY, TIAM2,
GPR153, RACK1, ADAMTS3, CCHCR1, MS4A2, PRORP, TMEM39B, CNTN5, FKBP2, GSS, NFKBIL1, TUFM, CCNL2, SLC3A1, CDK5RAP2, TCTN2, CFAP43, OLIG2, GARNL3, DNAJC7, FLOT2, TSHB, LINC01587, XPC, EIF3K,
CEP250, CERS6, CCDC22, SPAG7, PCYT1A, ZBTB17, DNM1, TEX12, TRAF2, AATF, CORO1B, PSMC3, IFNA16, POU1F1, NUDC, LMAN2, CLCA3P, NECTIN2, GPR107, PMVK, SPAG5, PRPF19, MMP26, TBXT, GTPBP10,
ERP29, SDHAP1, PDCD11, CTDP1, PGR, CEP164, MSX2, TRIM48, UBXN1, VCP, PALM, SEC61A1, ABCF1, EIF2B5, FOXL2, SFTPA2, BAZ1B, ABLIM3, PCBP4, APOBEC1, RARS2, CEP131, DDAH2, TMEM156, CNTN6,
ADRM1, NMBR, DNPEP, SRSF4, HTATSF1, GAA, HOXB9, GOLGB1, VARS1, PIM2, IFNA10, SRRM2, ANKMY1, TCEA2, RPL11, PRSS16, ADAMTS20, UBN1, PRPF31, VPS50, TAS2R7, C1orf35, IFNA7, SAFB, CFAP68,
TELO2, CDT1, MED15, LTBP4, ABI2, CCDC144A, ACO2, PUM1, GUSB, BAG1, RFX3, TRPC6, HDC, OR2B6, SART1, QSER1, EGLN2, PREB, IFT122, WARS1, WDR6, MAGED2, PLXNA3, SCAND2P, ACP2,
KIF15, ZNF682, ANXA11, ARAF, SFTPC, CDY1, MSL3, HDLBP, PTCH1, KCNV1, SLC2A11, CAPNS1, GOLGA2, BCL2L11, EEF2, IL5, SUPT6H, PQBP1, P4HB, UCKL1, POLD2, EDEM2, RBMY2FP, PTH, H2BC9,
SYMPK, B3GALT5, MYO7B, SDF2L1, EMD, HNRNPA3P1, MTHFSD, FLII, RNF25, C6orf47, CABP5, GMPPA, GNL2, FUS, MMP15, PRR14, HIRIP3, SPTLC2, BCORL1, SLC25A31, TTC39A, CDH12, ECI1, ALOX15, CD2BP2,
H2BC17, HNF4G, EXOSC10, GPN2, CHRNB4, PSMD3, ARFGAP3, LUC7L, DDX23, AGBL2, YEATS2, ATXN2L, ZNF674, FCGR1A, AANAT, SEC14L5, AGBL3, TSR3, IL33R, SPHK2, ADGRV1, TINAGL1, RAB13, BRAP, TROAP,
SLC6A20, ZNF391, ZNF80
